# CPC006 A673 6H-parthenolide-10.0

Organism: Homo sapiens
Source: Enrichr library LINCS L1000 Chem Pert
Set type: genes differentially expressed after treatment with a drug or compound
Resource: https://clue.io/

Up-regulated or higher (112):
- EDA2R (ectodysplasin A2 receptor)
- CAPRIN1 (cell cycle associated protein 1)
- EIF4B (eukaryotic translation initiation factor 4B)
- SQOR (sulfide quinone oxidoreductase)
- WASHC3 (WASH complex subunit 3)
- NR2E1 (nuclear receptor subfamily 2 group E member 1)
- GNL3L (G protein nucleolar 3 like)
- LINC00574 (long independently transcribed non-coding RNA 574)
- CCNL2 (cyclin L2)
- EPHA3 (EPH receptor A3)
- MPC2 (mitochondrial pyruvate carrier 2)
- AMZ2 (archaelysin family metallopeptidase 2)
- CDC40 (cell division cycle 40)
- CCL17 (C-C motif chemokine ligand 17)
- C5 (complement C5)
- SASH3 (SAM and SH3 domain containing 3)
- UTP14A (UTP14A small subunit processome component)
- NR2C2 (nuclear receptor subfamily 2 group C member 2)
- IFT22 (intraflagellar transport 22)
- SLC30A10 (solute carrier family 30 member 10)
- AASS (aminoadipate-semialdehyde synthase)
- EN1 (engrailed homeobox 1)
- SLC38A7 (solute carrier family 38 member 7)
- MARS1 (methionyl-tRNA synthetase 1)
- SMC1A (structural maintenance of chromosomes 1A)
- RFPL2 (ret finger protein like 2)
- CHD8 (chromodomain helicase DNA binding protein 8)
- CD44 (CD44 molecule (IN blood group))
- ZNHIT1 (zinc finger HIT-type containing 1)
- MAPRE3 (microtubule associated protein RP/EB family member 3)
- AKR7A3 (aldo-keto reductase family 7 member A3)
- BCLAF1 (BCL2 associated transcription factor 1)
- SIKE1 (suppressor of IKBKE 1)
- ADH5 (alcohol dehydrogenase 5 (class III), chi polypeptide)
- DICER1 (dicer 1, ribonuclease III)
- DNTTIP2 (deoxynucleotidyltransferase terminal interacting protein 2)
- DNASE1L1 (deoxyribonuclease 1 like 1)
- CREM (cAMP responsive element modulator)
- ERGIC3 (ERGIC and golgi 3)
- HEY1 (hes related family bHLH transcription factor with YRPW motif 1)
- NIPSNAP1 (nipsnap homolog 1)
- SPINK2 (serine peptidase inhibitor Kazal type 2)
- ZNRF4 (zinc and ring finger 4)
- PPP1R14B (protein phosphatase 1 regulatory inhibitor subunit 14B)
- HSPH1 (heat shock protein family H (Hsp110) member 1)
- LST1 (leukocyte specific transcript 1)
- RGS2 (regulator of G protein signaling 2)
- CRY2 (cryptochrome circadian regulator 2)
- ZNF84 (zinc finger protein 84)
- CYP2A6 (cytochrome P450 family 2 subfamily A member 6)
- ARHGAP33 (Rho GTPase activating protein 33)
- ZNF839 (zinc finger protein 839)
- FMO2 (flavin containing dimethylaniline monoxygenase 2)
- HEMK1 (HemK methyltransferase 1, mitochondrial release factors N(5)-glutamine)
- ZNF93 (zinc finger protein 93)
- DHRS12 (dehydrogenase/reductase 12)
- CCKBR (cholecystokinin B receptor)
- SPACA9 (sperm acrosome associated 9)
- SH3BP5 (SH3 domain binding protein 5)
- HSP90B1 (heat shock protein 90 beta family member 1)
- ARID1A (AT-rich interaction domain 1A)
- PRX (periaxin)
- CDKN2A (cyclin dependent kinase inhibitor 2A)
- VCAN (versican)
- ABCC8 (ATP binding cassette subfamily C member 8)
- KIF2C (kinesin family member 2C)
- IGHM (immunoglobulin heavy constant mu)
- DCTN5 (dynactin subunit 5)
- GPR22 (G protein-coupled receptor 22)
- PLXNA1 (plexin A1)
- ERLIN1 (ER lipid raft associated 1)
- LOXL1 (lysyl oxidase like 1)
- BNC2 (basonuclin zinc finger protein 2)
- DBI (diazepam binding inhibitor, acyl-CoA binding protein)
- RFX1 (regulatory factor X1)
- PLXDC1 (plexin domain containing 1)
- DMAC2L (distal membrane arm assembly component 2 like)
- LYRM1 (LYR motif containing 1)
- ZRSR2 (zinc finger CCCH-type, RNA binding motif and serine/arginine rich 2)
- PKP3 (plakophilin 3)
- SLC27A3 (solute carrier family 27 member 3)
- ANXA2P2 (annexin A2 pseudogene 2)
- SSTR3 (somatostatin receptor 3)
- RPL18 (ribosomal protein L18)
- ABCC6 (ATP binding cassette subfamily C member 6)
- ANXA2P1 (annexin A2 pseudogene 1)
- ZP2 (zona pellucida glycoprotein 2)
- BRD3OS (BRD3 opposite strand)
- SLC38A6 (solute carrier family 38 member 6)
- MELK (maternal embryonic leucine zipper kinase)
- GPER1 (G protein-coupled estrogen receptor 1)
- DTNA (dystrobrevin alpha)
- BHMT2 (betaine--homocysteine S-methyltransferase 2)
- SLC22A1 (solute carrier family 22 member 1)
- STX1A (syntaxin 1A)
- CDHR1 (cadherin related family member 1)
- ALDOB (aldolase, fructose-bisphosphate B)
- AGL (amylo-alpha-1,6-glucosidase and 4-alpha-glucanotransferase)
- CLEC16A (C-type lectin domain containing 16A)
- PTK2B (protein tyrosine kinase 2 beta)
- ARHGAP35 (Rho GTPase activating protein 35)
- HNRNPH2 (heterogeneous nuclear ribonucleoprotein H2)
- AAK1 (AP2 associated kinase 1)
- PAX8 (paired box 8)
- SLC3A2 (solute carrier family 3 member 2)
- CYLD (CYLD lysine 63 deubiquitinase)
- CDC5L (cell division cycle 5 like)
- TMEM258 (transmembrane protein 258)
- ATP6V0C (ATPase H+ transporting V0 subunit c)
- SYNGR3 (synaptogyrin 3)
- PLEKHH3 (pleckstrin homology, MyTH4 and FERM domain containing H3)
- SOX11 (SRY-box transcription factor 11)

Down-regulated or lower (71):
- ACSF2 (acyl-CoA synthetase family member 2)
- ADK (adenosine kinase)
- ALG6 (ALG6 alpha-1,3-glucosyltransferase)
- ANPEP (alanyl aminopeptidase, membrane)
- APIP (APAF1 interacting protein)
- ARFRP1 (ARF related protein 1)
- ARHGEF7 (Rho guanine nucleotide exchange factor 7)
- ASAP3 (ArfGAP with SH3 domain, ankyrin repeat and PH domain 3)
- ATP8B2 (ATPase phospholipid transporting 8B2)
- CALHM2 (calcium homeostasis modulator family member 2)
- CALU (calumenin)
- CALY (calcyon neuron specific vesicular protein)
- CASK (calcium/calmodulin dependent serine protein kinase)
- CBLB (Cbl proto-oncogene B)
- CCL18 (C-C motif chemokine ligand 18)
- CCR1 (C-C motif chemokine receptor 1)
- CD80 (CD80 molecule)
- CDC14B (cell division cycle 14B)
- CDK1 (cyclin dependent kinase 1)
- CMAS (cytidine monophosphate N-acetylneuraminic acid synthetase)
- COPS7B (COP9 signalosome subunit 7B)
- COX7C (cytochrome c oxidase subunit 7C)
- CPA2 (carboxypeptidase A2)
- CTDNEP1 (CTD nuclear envelope phosphatase 1)
- CTTN (cortactin)
- CYLD (CYLD lysine 63 deubiquitinase)
- DCP1A (decapping mRNA 1A)
- DICER1 (dicer 1, ribonuclease III)
- DRD2 (dopamine receptor D2)
- DYRK2 (dual specificity tyrosine phosphorylation regulated kinase 2)
- ENPP1 (ectonucleotide pyrophosphatase/phosphodiesterase 1)
- ERG28 (ergosterol biosynthesis 28 homolog)
- FAM234B (family with sequence similarity 234 member B)
- FAM50A (family with sequence similarity 50 member A)
- FBRS (fibrosin)
- GJB3 (gap junction protein beta 3)
- GNA15 (G protein subunit alpha 15)
- H2BC8 (H2B clustered histone 8)
- HCN2 (hyperpolarization activated cyclic nucleotide gated potassium and sodium channel 2)
- ICAM2 (intercellular adhesion molecule 2)
- ID3 (inhibitor of DNA binding 3)
- IFT122 (intraflagellar transport 122)
- IFT74 (intraflagellar transport 74)
- IGF1R (insulin like growth factor 1 receptor)
- IGFBP1 (insulin like growth factor binding protein 1)
- IGFBP2 (insulin like growth factor binding protein 2)
- KIF25 (kinesin family member 25)
- KRT16 (keratin 16)
- KRT31 (keratin 31)
- LDB3 (LIM domain binding 3)
- LDLR (low density lipoprotein receptor)
- MRPL15 (mitochondrial ribosomal protein L15)
- NEMP1 (nuclear envelope integral membrane protein 1)
- NR3C1 (nuclear receptor subfamily 3 group C member 1)
- NUBP2 (NUBP iron-sulfur cluster assembly factor 2, cytosolic)
- PDIA6 (protein disulfide isomerase family A member 6)
- PRDM2 (PR/SET domain 2)
- PRKCI (protein kinase C iota)
- PSMB10 (proteasome 20S subunit beta 10)
- RFC5 (replication factor C subunit 5)
- SMAD3 (SMAD family member 3)
- TAPBPL (TAP binding protein like)
- TCF21 (transcription factor 21)
- TMEM230 (transmembrane protein 230)
- TNIP1 (TNFAIP3 interacting protein 1)
- TP53BP1 (tumor protein p53 binding protein 1)
- TRAM2 (translocation associated membrane protein 2)
- XPO7 (exportin 7)
- ZNF821 (zinc finger protein 821)
- ZNF83 (zinc finger protein 83)
- ZNF862 (zinc finger protein 862)
